Set: Dapagliflozin ((2S)-1,2-propanediol, hydrate)_NCI-H1573
Species: Homo sapiens
Database: Harmonizome dataset Tahoe Therapeutics Tahoe 100M Perturbation Atlas
Description: Dapagliflozin ((2S)-1,2-propanediol, hydrate) perturbation in NCI-H1573 cell line (Tahoe Therapeutics)
Set type: drug perturbation
Association: gene-drug perturbation associations by differential expression of gene following drug perturbation
Measurement: gene expression by RNA-seq

Increased expression (100):
- TXNRD1 (thioredoxin reductase 1)
- CES1 (carboxylesterase 1)
- GCLC (glutamate-cysteine ligase catalytic subunit)
- LAMC2 (laminin subunit gamma 2)
- SMAD3 (SMAD family member 3)
- PCBP2 (poly(rC) binding protein 2)
- CYP24A1 (cytochrome P450 family 24 subfamily A member 1)
- NAMPT (nicotinamide phosphoribosyltransferase)
- MCL1 (MCL1 apoptosis regulator, BCL2 family member)
- TOP1 (DNA topoisomerase I)
- PTPN12 (protein tyrosine phosphatase non-receptor type 12)
- SOD2 (superoxide dismutase 2)
- HYOU1 (hypoxia up-regulated 1)
- ADAM17 (ADAM metallopeptidase domain 17)
- RNF145 (ring finger protein 145)
- PHLDA1 (pleckstrin homology like domain family A member 1)
- KDM6A (lysine demethylase 6A)
- GSK3B (glycogen synthase kinase 3 beta)
- HSP90B1 (heat shock protein 90 beta family member 1)
- MAP4K4 (mitogen-activated protein kinase kinase kinase kinase 4)
- PLEC (plectin)
- NFE2L2 (NFE2 like bZIP transcription factor 2)
- LRP1B (LDL receptor related protein 1B)
- RNF149 (ring finger protein 149)
- ATP13A3 (ATPase 13A3)
- FTH1 (ferritin heavy chain 1)
- ADGRF1 (adhesion G protein-coupled receptor F1)
- MYH9 (myosin heavy chain 9)
- MED13L (mediator complex subunit 13L)
- NCKAP1 (NCK associated protein 1)
- FNDC3B (fibronectin type III domain containing 3B)
- ANKRD11 (ankyrin repeat domain 11)
- MSN (moesin)
- ITGB1 (integrin subunit beta 1)
- UBA6 (ubiquitin like modifier activating enzyme 6)
- UVRAG (UV radiation resistance associated)
- RUNX1 (RUNX family transcription factor 1)
- LANCL2 (LanC like glutathione S-transferase 2)
- RAP1B (RAP1B, member of RAS oncogene family)
- OSMR (oncostatin M receptor)
- CCNL1 (cyclin L1)
- TFG (trafficking from ER to golgi regulator)
- SLMAP (sarcolemma associated protein)
- PDE8A (phosphodiesterase 8A)
- TNIP1 (TNFAIP3 interacting protein 1)
- CAMTA1 (calmodulin binding transcription activator 1)
- CYP1B1 (cytochrome P450 family 1 subfamily B member 1)
- GPAT3 (glycerol-3-phosphate acyltransferase 3)
- SP3 (Sp3 transcription factor)
- PDIA6 (protein disulfide isomerase family A member 6)
- SREBF2 (sterol regulatory element binding transcription factor 2)
- TPM3 (tropomyosin 3)
- CUL3 (cullin 3)
- RPL3 (ribosomal protein L3)
- TMEM45B (transmembrane protein 45B)
- NDRG1 (N-myc downstream regulated 1)
- WAC (WW domain containing adaptor with coiled-coil)
- MT2A (metallothionein 2A)
- PPP6R3 (protein phosphatase 6 regulatory subunit 3)
- PPP3R1 (protein phosphatase 3 regulatory subunit B, alpha)
- PDE4D (phosphodiesterase 4D)
- TSC22D2 (TSC22 domain family member 2)
- NR3C1 (nuclear receptor subfamily 3 group C member 1)
- RICTOR (RPTOR independent companion of MTOR complex 2)
- SETD5 (SET domain containing 5)
- BRWD1 (bromodomain and WD repeat domain containing 1)
- RTN4 (reticulon 4)
- CPEB2 (cytoplasmic polyadenylation element binding protein 2)
- YAP1 (Yes1 associated transcriptional regulator)
- CTNNA1 (catenin alpha 1)
- SEMA4B (semaphorin 4B)
- TNRC6A (trinucleotide repeat containing adaptor 6A)
- ACSL3 (acyl-CoA synthetase long chain family member 3)
- UBE2D3 (ubiquitin conjugating enzyme E2 D3)
- PUM2 (pumilio RNA binding family member 2)
- XPO1 (exportin 1)
- FRY (FRY microtubule binding protein)
- RASA2 (RAS p21 protein activator 2)
- RAB27B (RAB27B, member RAS oncogene family)
- FAM13A (family with sequence similarity 13 member A)
- CAPZA2 (capping actin protein of muscle Z-line subunit alpha 2)
- ADAR (adenosine deaminase RNA specific)
- ADAM9 (ADAM metallopeptidase domain 9)
- ATP11B (ATPase phospholipid transporting 11B (putative))
- TNFAIP8 (TNF alpha induced protein 8)
- PTPRJ (protein tyrosine phosphatase receptor type J)
- RALGAPA2 (Ral GTPase activating protein catalytic subunit alpha 2)
- TM9SF3 (transmembrane 9 superfamily member 3)
- USP3 (ubiquitin specific peptidase 3)
- ZNF292 (zinc finger protein 292)
- ARHGEF12 (Rho guanine nucleotide exchange factor 12)
- GRB10 (growth factor receptor bound protein 10)
- WDR26 (WD repeat domain 26)
- PTK2 (protein tyrosine kinase 2)
- TENT2 (terminal nucleotidyltransferase 2)
- PICALM (phosphatidylinositol binding clathrin assembly protein)
- BCL9L (BCL9 like)
- STK24 (serine/threonine kinase 24)
- SNX9 (sorting nexin 9)
- NPC1 (NPC intracellular cholesterol transporter 1)

Decreased expression (100):
- GAPDH (glyceraldehyde-3-phosphate dehydrogenase)
- TMSB10 (thymosin beta 10)
- TPT1 (tumor protein, translationally-controlled 1)
- PTPRM (protein tyrosine phosphatase receptor type M)
- ARIH1 (ariadne RBR E3 ubiquitin protein ligase 1)
- ACTG1 (actin gamma 1)
- CAV1 (caveolin 1)
- INTS6 (integrator complex subunit 6)
- CD55 (CD55 molecule (Cromer blood group))
- HERC4 (HECT and RLD domain containing E3 ubiquitin protein ligase 4)
- RPLP1 (ribosomal protein lateral stalk subunit P1)
- PPFIA1 (PPFI scaffold protein A1)
- ERO1A (endoplasmic reticulum oxidoreductase 1 alpha)
- PTMA (prothymosin alpha)
- LOC112694756 (uncharaterized LOC112694756)
- CEACAM6 (CEA cell adhesion molecule 6)
- GBE1 (1,4-alpha-glucan branching enzyme 1)
- EGR1 (early growth response 1)
- RPL35A (ribosomal protein L35a)
- MAP7 (microtubule associated protein 7)
- BTG1 (BTG anti-proliferation factor 1)
- NABP1 (nucleic acid binding protein 1)
- S100A10 (S100 calcium binding protein A10)
- EMP1 (epithelial membrane protein 1)
- H1-0 (H1.0 linker histone)
- ANXA2 (annexin A2)
- MORF4L2 (mortality factor 4 like 2)
- HOMER1 (homer scaffold protein 1)
- ZSWIM6 (zinc finger SWIM-type containing 6)
- GOLGB1 (golgin B1)
- RPS24 (ribosomal protein S24)
- NHS (NHS actin remodeling regulator)
- TMTC2 (transmembrane O-mannosyltransferase targeting cadherins 2)
- SLC9D1 (solute carrier family 9 member D1)
- BZW1 (basic leucine zipper and W2 domains 1)
- SPDYA (speedy/RINGO cell cycle regulator family member A)
- PRKCA (protein kinase C alpha)
- SEC61G (SEC61 translocon subunit gamma)
- EGLN3 (egl-9 family hypoxia inducible factor 3)
- NSUN6 (NOP2/Sun RNA methyltransferase 6)
- AHNAK (AHNAK nucleoprotein)
- CXCL8 (C-X-C motif chemokine ligand 8)
- CANX (calnexin)
- GPRC5A (G protein-coupled receptor class C group 5 member A)
- TAS2R14 (taste 2 receptor member 14)
- ASH1L (ASH1 like histone lysine methyltransferase)
- NCOA7 (nuclear receptor coactivator 7)
- RPL34 (ribosomal protein L34)
- MAML3 (mastermind like transcriptional coactivator 3)
- PABPC1 (poly(A) binding protein cytoplasmic 1)
- EYA2 (EYA transcriptional coactivator and phosphatase 2)
- AGR2 (anterior gradient 2, protein disulphide isomerase family member)
- EGFR (epidermal growth factor receptor)
- BRIP1 (BRCA1 interacting DNA helicase 1)
- RPLP0 (ribosomal protein lateral stalk subunit P0)
- LIMCH1 (LIM and calponin homology domains 1)
- FTL (ferritin light chain)
- IGFBP5 (insulin like growth factor binding protein 5)
- RPS8 (ribosomal protein S8)
- RIMS2 (regulating synaptic membrane exocytosis 2)
- ASPH (aspartate beta-hydroxylase)
- GM2A (ganglioside GM2 activator)
- ABL2 (ABL proto-oncogene 2, non-receptor tyrosine kinase)
- ARF1 (ARF GTPase 1)
- ANKHD1 (ankyrin repeat and KH domain containing 1)
- MXI1 (MAX interactor 1, dimerization protein)
- VDAC1 (voltage dependent anion channel 1)
- KCNMA1 (potassium calcium-activated channel subfamily M alpha 1)
- EFNA5 (ephrin A5)
- ABLIM1 (actin binding LIM protein 1)
- SLC38A2 (solute carrier family 38 member 2)
- MYL12A (myosin light chain 12A)
- DSCAM (DS cell adhesion molecule)
- CCND1 (cyclin D1)
- AKAP9 (A-kinase anchoring protein 9)
- NR4A1 (nuclear receptor subfamily 4 group A member 1)
- EIF4G3 (eukaryotic translation initiation factor 4 gamma 3)
- PATJ (PATJ crumbs cell polarity complex component)
- RPS3 (ribosomal protein S3)
- NAP1L1 (nucleosome assembly protein 1 like 1)
- GRAMD1B (GRAM domain containing 1B)
- PTPRD (protein tyrosine phosphatase receptor type D)
- FOS (Fos proto-oncogene, AP-1 transcription factor subunit)
- SCEL (sciellin)
- CCNI (cyclin I)
- NBEAL1 (neurobeachin like 1)
- PRELID2 (PRELI domain containing 2)
- EHBP1 (EH domain binding protein 1)
- MYO1E (myosin IE)
- EIF1 (eukaryotic translation initiation factor 1)
- RPL8 (ribosomal protein L8)
- HLA-B (major histocompatibility complex, class I, B)
- NGLY1 (N-glycanase 1)
- IER3 (immediate early response 3)
- ATF6 (activating transcription factor 6)
- CALM1 (calmodulin 1)
- NAALADL2 (N-acetylated alpha-linked acidic dipeptidase like 2)
- ROCK2 (Rho associated coiled-coil containing protein kinase 2)
- NR4A2 (nuclear receptor subfamily 4 group A member 2)
- FOSB (FosB proto-oncogene, AP-1 transcription factor subunit)
